Gene set: lisuride-1545
Species: Homo sapiens
Database: Harmonizome dataset CMAP Signatures of Differentially Expressed Genes for Small Molecules
Set type: small molecule perturbation
Association: gene-small molecule associations by differential expression of gene following small molecule perturbation
Measurement: gene expression by microarray

Increased expression (99):
SRSF7, BRCA2, ADCY7, CNKSR2, TMEM209, PARVA, NMT2, ZNF589, SHFL, EFNB3, RELB, MVD, KIT, STAC, NAA11, CCZ1B, USP34, WDHD1, ERCC2, PCDH12, CYP1B1, TEX261, MTA1, PIK3R5, NOX1,
ZNF557, SYBU, TMEM120B, H2AC16, CUL4A, HFE, NRSN2, SYN2, H4C5, GM2A, RIMS2, DPYSL4, ACVR1B, ADPRM, TUBA3C, SH3BP2, KLF6, KRT8, BMP1, SFXN3, AKAP7, CCDC40, OTUB2, EHMT1, CD1E,
PVR, CYP1A1, IFNAR1, SPARCL1, IGHMBP2, IDI2-AS1, MARK4, PSG9, FRY, FOSL2, OGFOD2, SLC67A1-AS, FCMR, TNFRSF11B, CRIP1, SOS2, TMEM45A, ISG20, DST, DHX34, FASTKD2, APOC1, NEDD9, AMPD3, ADAP2,
IL5RA, ANAPC13, SLC11A1, ZDHHC11, FLOT1, SYNJ2, TBC1D19, NDRG2, WIPF1, COL5A2, CACNA2D2, SCN4A, PDE4DIP, RMND5A, PTGES, PCDHB13, MBTD1, DPF1, GGT1, KIDINS220, HDAC7, GSAP, IFIH1, SWAP70

Decreased expression (96):
- ABHD4 (abhydrolase domain containing 4, N-acyl phospholipase B)
- ACADS (acyl-CoA dehydrogenase short chain)
- ALPK1 (alpha kinase 1)
- ANKRD2 (ankyrin repeat domain 2)
- APLP1 (amyloid beta precursor like protein 1)
- ARC (activity regulated cytoskeleton associated protein)
- ART1 (ADP-ribosyltransferase 1)
- ATG16L1 (autophagy related 16 like 1)
- B3GALT4 (beta-1,3-galactosyltransferase 4)
- C1orf105 (chromosome 1 open reading frame 105)
- C1orf159 (chromosome 1 open reading frame 159)
- CA5BP1 (carbonic anhydrase 5B pseudogene 1)
- CALML5 (calmodulin like 5)
- CAMTA2 (calmodulin binding transcription activator 2)
- CD1A (CD1a molecule)
- CGA (glycoprotein hormones, alpha polypeptide)
- CHKB (choline kinase beta)
- CNR2 (cannabinoid receptor 2)
- CRYBB2P1 (crystallin beta B2 pseudogene 1)
- CRYBG3 (crystallin beta-gamma domain containing 3)
- DEAF1 (DEAF1 transcription factor)
- EDAR (ectodysplasin A receptor)
- EPHA2 (EPH receptor A2)
- ETNK2 (ethanolamine kinase 2)
- FBXO4 (F-box protein 4)
- FER (FER tyrosine kinase)
- FGD1 (FYVE, RhoGEF and PH domain containing 1)
- GABRB2 (gamma-aminobutyric acid type A receptor subunit beta2)
- GLI3 (GLI family zinc finger 3)
- GNL1 (G protein nucleolar 1)
- GRB7 (growth factor receptor bound protein 7)
- GRTP1 (growth hormone regulated TBC protein 1)
- H4C11 (H4 clustered histone 11)
- HCFC2 (host cell factor C2)
- HERC5 (HECT and RLD domain containing E3 ubiquitin protein ligase 5)
- HPN (hepsin)
- IFI35 (interferon induced protein 35)
- IFNA14 (interferon alpha 14)
- IFT54 (intraflagellar transport 54)
- IL2RB (interleukin 2 receptor subunit beta)
- IRF2BP1 (interferon regulatory factor 2 binding protein 1)
- IRF7 (interferon regulatory factor 7)
- KCNMB4 (potassium calcium-activated channel subfamily M regulatory beta subunit 4)
- KDM5C (lysine demethylase 5C)
- KREMEN2 (kringle containing transmembrane protein 2)
- LHX1 (LIM homeobox 1)
- LOC257152
- LRCH1 (leucine rich repeats and calponin homology domain containing 1)
- LTBP2 (latent transforming growth factor beta binding protein 2)
- MAGEF1 (MAGE family member F1)
- MAST3 (microtubule associated serine/threonine kinase 3)
- MMP2 (matrix metallopeptidase 2)
- MSI1 (musashi RNA binding protein 1)
- NAA80 (N-alpha-acetyltransferase 80, NatH catalytic subunit)
- NPTX1 (neuronal pentraxin 1)
- OR2F1 (olfactory receptor family 2 subfamily F member 1)
- OSGIN1 (oxidative stress induced growth inhibitor 1)
- PCDHGB5 (protocadherin gamma subfamily B, 5)
- PIGQ (phosphatidylinositol glycan anchor biosynthesis class Q)
- PLAC1 (placenta associated 1)
- PLTP (phospholipid transfer protein)
- PMM1 (phosphomannomutase 1)
- PPP1R14D (protein phosphatase 1 regulatory inhibitor subunit 14D)
- PROCR (protein C receptor)
- PRPH (peripherin)
- RAB30 (RAB30, member RAS oncogene family)
- RIN2 (Ras and Rab interactor 2)
- RPL13P5 (ribosomal protein L13 pseudogene 5)
- RTL10 (retrotransposon Gag like 10)
- RUSC2 (RUN and SH3 domain containing 2)
- RYR1 (ryanodine receptor 1)
- S100A4 (S100 calcium binding protein A4)
- SCN1B (sodium voltage-gated channel beta subunit 1)
- SERPINA5 (serpin family A member 5)
- SLC9A5 (solute carrier family 9 member A5)
- SPIDR (scaffold protein involved in DNA repair)
- SPINK4 (serine peptidase inhibitor Kazal type 4)
- ST3GAL5 (ST3 beta-galactoside alpha-2,3-sialyltransferase 5)
- SULT4A1 (sulfotransferase family 4A member 1)
- TAF13 (TATA-box binding protein associated factor 13)
- TAFAZZIN (tafazzin, phospholipid-lysophospholipid transacylase)
- TFF2 (trefoil factor 2)
- THBS3 (thrombospondin 3)
- THNSL2 (threonine synthase like 2)
- THRAP3 (thyroid hormone receptor associated protein 3)
- TNFRSF11A (TNF receptor superfamily member 11a)
- TNRC6B (trinucleotide repeat containing adaptor 6B)
- TRPM2 (transient receptor potential cation channel subfamily M member 2)
- TWF2 (twinfilin actin binding protein 2)
- ZBTB22 (zinc finger and BTB domain containing 22)
- ZNF134 (zinc finger protein 134)
- ZNF329 (zinc finger protein 329)
- ZNF34 (zinc finger protein 34)
- ZNF484 (zinc finger protein 484)
- ZNF696 (zinc finger protein 696)
- ZNF76 (zinc finger protein 76)
